# BRD-K25387295

Organism: Homo sapiens
Source: Harmonizome dataset LINCS L1000 CMAP Chemical Perturbation Consensus Signatures
Set type: small molecule perturbation
Association: gene-small molecule associations by differential expression of gene following small molecule perturbation
Measurement: gene expression by L1000 assay

Increased expression (185):
H2BC11, VIL1, SLC10A3, LSM14B, DTX3, FUS, NEK7, PCDHA9, CHAT, CLASRP, LRRC75B, ESRRB, NDUFAF5, INKA2, KLHL23, PAPPA, FASTK, DEK, SLC25A21, CTDSP2, REM1, LY6H, RAB5A, PLA2G1B, UNG,
ADGRB3, UBA2, CCDC181, DLST, PLCB2, PCDHB13, CLDN5, MOB1A, ARPC3, OR3A2, PDGFB, GPD1, CSPG5, NCAPG2, CRYBA4, CDK4, BMP8A, MAGEA3, TNFAIP1, LSG1, GPR19, ASIC4, KLHDC8A, CARHSP1, GJC2,
SLC15A1, PSMG1, TONSL, DCLRE1B, MBIP, EXOSC9, SLC25A24, AGER, MPG, SLC8B1, CENPN, RBL1, OPRL1, HNF4A, PRORP, FAAP24, LAMB1, IMPG2, HNRNPA0, SNX24, MLH1, TAGLN2, PHACTR2, ATXN7L3B, LMO1,
SHANK1, KRTAP1-1, PTPRR, NOVA2, RPS26, NCK2, DEPDC1B, UBL4A, HIF1A, FKRP, SRSF5, NPPB, NAP1L1, CDH8, ACOT11, CCAR2, NR1I2, PDCD1, PSMD7, CMC2, KLF3-AS1, TTI1, TSPAN2, FAM222B, DNTT,
TM4SF20, SMR3A, HAPLN1, ZFP69B, MAGEB3, NPM3, PTK7, TMA16, ZSCAN2, SHISAL1, ZFHX2, SGCG, GABRA5, INSM1, PRPS1, TNFRSF4, MAPK8IP1, PLXNA3, ADAM15, ENPP2, ERC2, HSD11B2, NRAS, VAV2, CRTC1,
MAGEA1, GNS, IL17RC, H2BC17, IBSP, ZNF696, SAA3P, SEPTIN7, ACTL6A, PNLIP, ZNF667, FNTA, AGGF1, MAP1S, GLS, NPR3, NKX6-1, LPAR4, KCNN4, MLNR, ADAMTS7, VCPKMT, VEZF1, GINS2, FPGS,
MAGEA12, CRIP2, SCAF11, KCNG2, PAX9, BUB3, OR3A1, PDCD6IP, U2AF2, GLI2, VHL, SFXN3, RS1, NAALAD2, RTN4, MAGEA11, KCNK13, ACADS, RAN, CTRB2, MSL3, NHERF4, G6PD, PACS1, BOK,
TMED2, ASIP, MBTPS1, TFG, EFNB1, PRRC2C, KPTN, PLIN4, ANGEL1, PCDHB11

Decreased expression (201):
SPDEF, TSGA10, PRSS23, APOL6, ASMTL, RAB27A, SAP18, GATA2, HLA-A, HERC6, GPER1, BECN1, GM2A, CASQ2, AMOT, IRF6, HDAC6, CSNK2A2, C3, PITPNC1, IFIT5, ST6GALNAC2, GATA3, HEY1, SORBS1,
KMO, LYN, DCLK1, SEMA3F, CILP, DDX60, CDH3, PLAAT4, GATM, SAT1, PTEN, MX1, FRY, SPEN, C2CD2, ATF7IP, HSPA2, FMO3, IKZF3, IFT88, TULP4, GNAL, APOBEC3G, FYCO1, TRIM13,
SGK1, RBKS, SLC2A9, IFIT3, KIT, CYP2J2, CD38, DHX8, SLC6A12, PSG2, SEMA5A, ITGA8, TRAK2, KRT15, PLPP1, SYBU, TNF, HBS1L, CA5B, CD163, PPP1R3C, BAMBI, TNKS, HTATSF1, PLEKHO2,
ZCWPW1, CEP57, PPP1R26, ADAM28, PCTP, HLA-F, CLEC5A, KANK1, RFPL2, ALDH1A1, RARB, VWA5A, RAB38, GRK4, PGAP4, CASP1, DMD, CD19, OAS2, IFIT1, IRGQ, PCK2, HLA-DQB2, HLA-DOB, IQCH,
IRF9, NBAS, ACSM5, P2RX7, PTPRT, RASL12, CDC14B, SLC16A6, FCER1A, CD74, SPAG6, TEX11, TMCC1, CDK8, WFDC2, INPP5D, ARHGEF5, CD8A, AGTR1, TSC1, MTFR1, MMP7, PI15, BIN2, RSAD2,
DPYS, RARRES2, RPL38, PLN, CSF2RB, GOLGA1, GUCY1A1, AOX1, HLA-DRA, CTNND1, VLDLR, REC8, SERPINA3, PLXDC1, COL15A1, GAPVD1, PEX7, KRT5, IL2RB, TRRAP, HERC5, POPDC2, DNAAF1, MYCBP2, CD48,
CD207, FUZ, IFIH1, MTAP, ZC3H4, FMO2, SOS1, PLIN2, MAP3K20, NPC1, DUSP4, RTP4, HERC3, NIPSNAP1, LAMP3, TFR2, MYO1F, ZHX2, SERPINB2, ABCB4, SAMHD1, TMEM131L, MIPEP, CCL4, NME5,
CORIN, PTGS2, PGM1, TTC12, CD37, CPA3, RCAN2, COX15, FAF2, CDH1, KCTD14, ADH1A, PHKA2, SLC2A10, SCD5, PRKAB2, KCNE4, AEBP1, PAX8, MB, ADARB1, GPR183, IL23A, HLA-E, PRDM1,
GMEB1
